Organism: Homo sapiens
Source: Enrichr library LINCS L1000 CRISPR KO Consensus Sigs
Set type: genes differentially expressed after knockdown, knockout, mutation or overexpression of the named gene
Resource: https://maayanlab.cloud/sigcom-lincs/#/Download

Up-regulated or higher (245):
SNX5, RPA3, TMEM259, MRTFB, BARD1, PTK2, AKAP1, CDS1, AKR7A2, AHR, MYO5C, HACD3, CD14, CCDC85B, PUDP, NEDD9, GUCY1A1, ELN, SYNGR3, TSPAN13, ACKR3, SCAMP1, SLC37A4, GDE1, PBK,
GNA11, RNASE1, CHMP6, PRDX2, TMSB15A, MLF1, ABHD17A, LRBA, DCK, ITGA6, EMP1, FASN, LYZ, PRMT1, EIF4G1, IFRD2, DGKZ, TIMP3, TMT1A, DLGAP5, FAM171A1, UBA2, IFT57, DLG1, SGPP1,
TRPS1, FOXC1, CYBRD1, CYC1, TGFBR2, CCNA2, TSPAN6, LOXL1, EXOSC4, CDCA3, LSM6, TMEM165, FAM3C, CLDN4, CPVL, SDHD, TMEM50B, SLC9D1, RDX, MGAT4B, METTL5, GTPBP8, SDF4, MXRA8, ADGRF5,
GNAS, CD302, ADK, FERMT2, SAC3D1, MCOLN1, HOXC6, NDUFB6, MANSC1, GMDS, SELENOP, GPSM2, ZNF91, PLEKHF2, EPS8, FAM120A, TMEM168, PLPP3, SPRY1, RETREG1, CAV1, FABP4, ACTN4, DPYD, SCAMP2,
SCRG1, PROM1, SMC1A, CBX6, CRLF1, CDKN3, CLU, LMO4, CLEC3B, IDH2, PFKL, NRP1, SGCE, CDC20, ABCD3, HSD17B2, SNX11, SELENOF, NFATC3, DKK1, PEG3, LRP5, FAP, ADORA2B, OXR1,
HEBP2, CHN1, CTSD, CALD1, MAPK14, GUK1, CRK, USP13, ZW10, FBN2, USP7, HMGB2, GLTP, HNRNPA0, YIPF5, ABCC3, EFEMP1, NDUFAF3, DPT, GPX3, TMEM14B, ITM2A, MEOX1, EIF1AX, RAMP1,
NMU, CD58, LPL, CREB1, ATP5MG, KIF14, ITGAE, F2R, MPC2, CXCL14, ID3, NRN1, ITGBL1, DLST, COLEC12, CD164, SSBP2, SDC2, MGP, UTRN, ATAD2, YIF1A, ALG5, CHI3L1, MRPS18B,
ARHGAP29, RBP4, RGCC, UBE2S, FKBP1B, SLC2A4RG, FOXG1, CP, HMGA1, NINJ2, LMAN1, EFNB2, MECOM, ABCG1, PPA2, CCNG2, IGFBP2, KIFC1, ANGPT1, ARMCX3, PPL, FST, ATF1, GUCY1B1, FRZB,
TMEM204, KRT7, ANPEP, SLBP, ID1, MRPS12, LDLRAD4, RCAN2, CPE, AP1S1, FBN1, CDC42, NR0B2, PDPK1, SREBF1, NT5DC2, SLIT2, KLHDC3, PSD3, CLDN3, CASP2, ZNF395, ENPP1, RAD21, TFPI,
CEP350, ADH1B, RBM3, CDH11, LIMCH1, ENPP2, SIVA1, ATP5ME, SMAD1, GCHFR, SRSF10, CRIP2, SAMD4A, DLC1, PHACTR2, MOXD1, COMMD8, DDHD2, TSPAN12, NAA15

Down-regulated or lower (247):
OASL IFI27 KLK11 KRT14 OAS3 PAEP MSMB STAT1 IGFBP6 SIK1 ISG20 SP100 ZC3H12A MMP10 CCT3 GRN PRKCA MT1X DPYSL3 GBP2 DDX60 PLAT CELSR1 CDH2 SMS
MLPH FOSB LAMC2 APOBEC3A GJA1 TPP1 TTC39A BST2 COL5A2 RAB5B MFAP3L ENAH NEFH FOXJ3 IFI6 MSN SIRPA HMGCS1 PMEL CXCL5 CFB DDB2 ISG15 SERPINE2 ANK2
UPF3B S100A12 PFKFB3 ATF3 RBM34 IFIT3 MX1 IRF7 ITGAM TDRD7 HSPB8 INSL4 HERC6 MAP4K4 TYMP OPTN HSPA12A ABLIM1 MX2 DUSP5 PANX1 DDX42 NKG7 IFIT5 RUNX3
SPRR3 TARP SERPINH1 FGG PSMB9 STAR PARP12 S100A7 PAK1 SERPINB4 ZDHHC6 SERPINB3 CAPN3 TRIM21 BTG2 ADAR RTP4 TPM2 IL32 SORD IFI44L GOLM1 SERPINB2 XAF1 KRT5
KRT6A HNRNPA1 LCN2 PLAAT4 HGD KLK3 TNFRSF10B PRAME IFITM1 SLC30A1 GREB1 TRIM22 GDI2 NSG1 TNFSF10 GAB2 ADA2 RSAD2 SLC7A5 BAG3 GATA6 KLK10 TUBB2A BIRC3 ATF5
PLA1A CXCL11 CYP4B1 APOL2 TAOK3 HSPA1A IFIT2 STK26 AMMECR1 OAS1 MEIS1 APOL1 CALML3 TARBP1 IFI35 CDKN1A P3H2 GM2A KRT13 GLOD4 AKR1B10 IRF1 VAT1 TIPARP COL7A1
CORO1C KDM5D TAPBP SP110 CDH3 MYOF LCP1 SLC7A7 CCL5 SULT1C2 SRD5A1 FKBP11 TNFAIP3 LAMP3 SPOCK1 TRANK1 RGS20 FNBP1 ADGRE1 WT1 LBH ABHD4 IGF2BP2 RALB OAS2
RELB PPBP ADNP2 GMPR ABCC4 CEMIP2 PTHLH PLXNC1 TBX3 TCN1 RRAD DNMBP AMACR GLUD1 SLPI HERC5 FOSL2 INHBE AIM2 SUPV3L1 VAMP1 PF4 CSRP2 BABAM2 OGT
SAT1 LGALS3BP VLDLR NAV3 ZNF532 IFI16 UBE2L6 APOL6 IFI44 IL2RG ACLY IRS2 IFIT1 DTX4 COL16A1 CXCL10 VNN1 JMJD6 RCN1 KLRK1 DNAJB1 RASSF2 GPR137B XBP1 IGF1R
BASP1 NXF3 EIF1AY SAMD9 IER5 TAP1 GBP1 MATN2 SP140L HSPA6 NPC2 FBXO11 S100A10 PDZK1IP1 NEO1 HNRNPU IRF9 NKX3-1 JCHAIN KLK2 KBTBD11 NMI

Gene list: GCAT
